Set: Differentially Expressed Genes In HdhQ111 Vs WT Mice GSE97101
Species: Homo sapiens
Database: Enrichr library HDSigDB Human 2021
Study: GSE97101
Set type: gene signatures collected for Huntington's disease research
Resource: https://www.hdinhd.org/

Genes (100):
- DSG1 (desmoglein 1)
- DDN (dendrin)
- ADORA2A (adenosine A2a receptor)
- SERPINB1 (serpin family B member 1)
- CYP2A13 (cytochrome P450 family 2 subfamily A member 13)
- STC1 (stanniocalcin 1)
- POU6F2 (POU class 6 homeobox 2)
- TNNT2 (troponin T2, cardiac type)
- ZBTB18 (zinc finger and BTB domain containing 18)
- INPP5J (inositol polyphosphate-5-phosphatase J)
- MAFA (MAF bZIP transcription factor A)
- EPOP (elongin BC and polycomb repressive complex 2 associated protein)
- RYR1 (ryanodine receptor 1)
- CLSPN (claspin)
- CROCC (ciliary rootlet coiled-coil, rootletin)
- LRRC10B (leucine rich repeat containing 10B)
- PRADC1 (protease associated domain containing 1)
- ARPP19 (cAMP regulated phosphoprotein 19)
- C4B (complement C4B (Chido/Rodgers blood group))
- IL2RB (interleukin 2 receptor subunit beta)
- WNT4 (Wnt family member 4)
- CNTNAP3 (contactin associated protein family member 3)
- S100A10 (S100 calcium binding protein A10)
- RASGRP2 (RAS guanyl releasing protein 2)
- CCDC88B (coiled-coil and HOOK domain protein 88B)
- ADCY5 (adenylate cyclase 5)
- MYH7 (myosin heavy chain 7)
- ACKR2 (atypical chemokine receptor 2)
- TRAIP (TRAF interacting protein)
- PDE10A (phosphodiesterase 10A)
- MAS1 (MAS1 proto-oncogene, G protein-coupled receptor)
- KLHL14 (kelch like family member 14)
- PCSK1 (proprotein convertase subtilisin/kexin type 1)
- GABRD (gamma-aminobutyric acid type A receptor subunit delta)
- HTR2C (5-hydroxytryptamine receptor 2C)
- DSP (desmoplakin)
- TMPRSS6 (transmembrane serine protease 6)
- RBP4 (retinol binding protein 4)
- PPP4R4 (protein phosphatase 4 regulatory subunit 4)
- IER5L (immediate early response 5 like)
- PCDH20 (protocadherin 20)
- CHRNA4 (cholinergic receptor nicotinic alpha 4 subunit)
- RPRM (reprimo, TP53 dependent G2 arrest mediator homolog)
- GPR6 (G protein-coupled receptor 6)
- STMN2 (stathmin 2)
- SLC4A11 (solute carrier family 4 member 11)
- GPX6 (glutathione peroxidase 6)
- RASL10A (RAS like family 10 member A)
- GSG1L (GSG1 like)
- PLK5 (polo like kinase 5 (inactive))
- RGS14 (regulator of G protein signaling 14)
- PCDHB6 (protocadherin beta 6)
- CYP2A6 (cytochrome P450 family 2 subfamily A member 6)
- KCNG1 (potassium voltage-gated channel modifier subfamily G member 1)
- VWA7 (von Willebrand factor A domain containing 7)
- PTPRVP (protein tyrosine phosphatase receptor type V, pseudogene)
- CYP2A7 (cytochrome P450 family 2 subfamily A member 7)
- CD4 (CD4 molecule)
- INSYN2B (inhibitory synaptic factor family member 2B)
- PTPN7 (protein tyrosine phosphatase non-receptor type 7)
- FBXL16 (F-box and leucine rich repeat protein 16)
- HRK (harakiri, BCL2 interacting protein)
- WNT8B (Wnt family member 8B)
- WT1 (WT1 transcription factor)
- PCDHGA2 (protocadherin gamma subfamily A, 2)
- NETO2 (neuropilin and tolloid like 2)
- DUSP18 (dual specificity phosphatase 18)
- SEC14L3 (SEC14 like lipid binding 3)
- CNTNAP3B (contactin associated protein family member 3B)
- FGF3 (fibroblast growth factor 3)
- PENK (proenkephalin)
- HIPK4 (homeodomain interacting protein kinase 4)
- CPNE9 (copine family member 9)
- ABI3BP (ABI family member 3 binding protein)
- RPS6KA4 (ribosomal protein S6 kinase A4)
- C4B_2 (complement component 4B (Chido/Rodgers blood group), copy 2)
- SCN4B (sodium voltage-gated channel beta subunit 4)
- KRT9 (keratin 9)
- COCH (cochlin)
- DGAT2L6 (diacylglycerol O-acyltransferase 2 like 6)
- ODF4 (outer dense fiber of sperm tails 4)
- GASK1B (golgi associated kinase 1B)
- LRRN3 (leucine rich repeat neuronal 3)
- CNTNAP3C (contactin associated protein family member 3C)
- DDIT4L (DNA damage inducible transcript 4 like)
- LRRC55 (leucine rich repeat containing 55)
- MYH7B (myosin heavy chain 7B)
- CNR1 (cannabinoid receptor 1)
- OLFM3 (olfactomedin 3)
- ZFPM1 (zinc finger protein, FOG family member 1)
- KCNH4 (potassium voltage-gated channel subfamily H member 4)
- ANKRD35 (ankyrin repeat domain 35)
- MYO5C (myosin VC)
- SLITRK6 (SLIT and NTRK like family member 6)
- SFMBT2 (Scm like with four mbt domains 2)
- C4A (complement C4A (Chido/Rodgers blood group))
- ARPP21 (cAMP regulated phosphoprotein 21)
- C2CD4C (C2 calcium dependent domain containing 4C)
- PTCH2 (patched 2)
- PDE1B (phosphodiesterase 1B)
